# GSE130956 2 V 1 ICARITIN HUMAN

Organism: Homo sapiens
Source: Enrichr library RummaGEO DrugPerturbations 2025
Set type: genes differentially expressed after treatment with a drug or compound
Resource: https://rummageo.com/

Up-regulated or higher (839):
DEDD2 RPS16 VKORC1 ECHDC2 MXD1 MYH1 KCNJ14 PNMA1 QRICH2 NELL1 PPL MAGEA11 SLC17A5 CYSRT1 KCNH8 NUMB IRF7 HEYL MAP3K1 MT2A PNRC1 PLEKHO2 MYH8 CLCF1 ZRANB1
ZNF598 SCO2 PPP1R13L CHRNA4 H2BC5 SIK3 AHR DOK3 SNCB WASL KLF3 IL11 TXNL4B TSR1 ELL2 MYCN C2orf72 C11orf86 KMT2E TMEM181 KRT81 PDE4C CDC34 PDGFA CYP4V2
EGR2 PDRG1 DMRTC2 H3-7 TRPA1 KISS1R CITED4 SACK1G MAFB NTRK1 SLCO1B1 PEX26 PPARG FGF7 CITED1 LRATD1 SINHCAF SLIT3 SERTAD1 EMP1 IGFN1 IKBIP ZBTB2 ATXN3 NOP53
NLRC5 FKBP15 TNFSF14 GCC2 LATS1 GRAMD1B IL1B SYP PABPC4 SEC14L5 SERPINB9 IGIP WDR1 NIBAN2 ERN1 FAM117B SALL1 GOLGA7B DISP2 MRPL13 SLC16A3 P4HA2 PTPN12 SEC16A ANPEP
FUT4 NRN1 PCBP2 TUFT1 SF3A1 STK24 MEAK7 ZBTB40 FAM20C POU4F1 ISG20 IL36R THBS2 PHLDB1 ZFP36 RNF149 CCL28 LY75-CD302 SCAF8 GPR158 HAPLN3 APCDD1L IL1A ARPC4-TTLL3 DNAJB2
ZBTB1 ARHGEF37 NECTIN1 MTHFD1L BCKDHA TET1 KLF5 HDAC5 NPAS1 FAHD1 CSF3 DUSP5 FAM131B MAMLD1 TWIST2 PTHLH SHISA2 VLDLR ASCC1 PLXNA4 SPRYD3 MTRF1L GIT1 WDR54 SFT2D1
UPP1 GUK1 NTRK2 STX1A COPS8 ENTHD1 FGFR1OP2 CTNNA1 INSL6 CCNY MED16 IGLON5 MT1X CFAP96 RASAL1 ZMIZ1 DUSP7 ILKAP RUNDC1 SND1 SMAP1 MEDAG ITPRIP AGAP1 LONRF3
TRIOBP ZC3H12C DNAJB12 PKD1 CCDC174 PTPRA TMEM145 SYT1 CCL3L1 PLPP4 MT3 DUSP13A ATP6V1C2 FAM24B RPL18A TUBA3C DCPS PHF10 CXCL2 KDM7A RAB31 KLC3 ERO1A ASS1 METTL27
KDM4C SCN2A IL1R1 KHNYN SOX8 CPEB4 SLC36A1 PFKFB4 SOD2 HBS1L PPCDC SNTB2 B3GNT3 ING5 AFAP1L2 ARHGAP29 CT45A8 CNDP1 DHX32 OOEP DMBT1 SERPINE1 RTP5 HDAC4 POC1B-GALNT4
KCNA1 IKZF2 HSPA6 ZNF334 PI3 EFNA3 SYNDIG1L KCNK3 GFRA1 CT45A10 STN1 TMEM158 DDX43 FHL2 ZYX FAM171A1 C1QTNF3 PARP6 HLA-C AFAP1L1 FBXL15 RBM17 MARK3 C6orf89 FIBCD1
EMD SLCO4A1 TDRD12 CLMP NR1H2 AP1S2 IER3 BASP1 PRKAA2 OTUD1 ANKZF1 SPNS1 PSD4 TNFRSF10D DMWD PPP1R7 PTX3 GJB3 SLC31A1 DYNLT5 FGFR1 ZNF41 EPHA4 ARID3A LIN37
GRIK4 SSBP3 SLAMF9 BMP8A CASP7 ACADVL GPC1 HIC2 IL17RA KL ZNF483 KPNA5 SEMA7A FRY WNT7B KDM6A NEFH LILRA3 DLL4 CXCL8 ZNF185 EGR3 MIER2 EN2 ITGA5
OTUD5 ARL14EPL TRIM59 POLR3A IFT56 ZC3H12A C13orf46 GPT2 DLX3 COCH USP28 UFD1 ARID1B KRT79 NNMT PDGFB ZNF385A ARHGAP23 STK25 DPYSL4 CFAP44 RTL1 TENT4A FOXD2 RYR1
LAPTM5 TPM2 HBA2 ZNF646 NOTUM NR0B1 HDLBP GMNN H2AC19 TENM4 TBX3 ZNF844 AREG KRABD4 TAF3 GPR146 CUZD1 SMNDC1 ASCL2 SH2B3 CAMK2N1 ONECUT2 EID3 CREG2 TPRA1
ZNF215 JMY BBLN PAQR5 HBEGF DCAF1 THSD1 CTDSP1 NUMBL POU3F1 STC1 IER5L SLC22A4 CSF2 ARRDC2 CYGB NR4A3 CRY2 LRIG3 CLDN1 PRCD SLC31A2 NGEF ARRDC1 CCDC28A
SLC16A6 TCP1 ADPRHL1 BCL2L1 ZNF160 DOT1L RPL18 KRABD1 APAF1 CRAMP1 GREM1 DAND5 ADGRL4 HCN2 FEM1C TOMM34 DOCK11 SLC2A3 POTEF HAGH YEATS2 TLCD3A SRPRA PTBP3 PPTC7
PARP12 GADD45B LRRK1 GNAT1 BRD1 TBC1D9B PCBP1 PRMT2IP AFDN CRTC2 KDM2A ZNF23 ITGA3 PRPF38B MYH9 ABTB1 HPCAL1 IL36G RBM42 JAG2 STXBP2 HR ARHGEF7 KCTD11 DAB2IP
SPRY4 COG3 ANKH FURIN EGFL6 JAG1 ULBP1 SLC8A2 BCAT1 DAZAP2 RAB27B GPR160 KLF13 CDKN2A ANG PEDS1 XAGE1A STAT3 NR4A2 WNT16 CYP26B1 KCNS1 ESX1 EGR4 SCG5
IRAK3 DUSP6 USP11 DUSP9 LRRC34 IPMK PLAUR EZR MEIS1 SPRY2 RCE1 CALCOCO1 RIOK3 PRTFDC1 XKR7 CT45A1 ATG9B CCDC9 RCOR1 GLDN TACC2 CSNK1E CEP164 MMGT1 TMSB10
PRPF18 DPCD POLD4 RTN2 RSPO3 GSX1 HMSD ANO1 L1CAM KCNN4 CEBPB GMPPA WNT9A SMG9 PTPRB GRK2 TLE3 SHISA9 ERC2 C3 ERFE CNKSR3 WASHC2C BHLHE41 EIF3D
KRT6A RGS16 RNF138 LORICRIN SLC1A4 R3HCC1L INSRR CACNA1B TSPYL5 TES NCOA7 HM13 TULP4 CARS1 ALG10B SRC ZBTB7A IGBP1 MGAT4B CT45A5 CALM1 LTBP3 COL7A1 RORA FAM162B
RNF130 HMOX1 DNAJC7 FOSL2 EAF1 ULBP2 LMBRD1 VSIR BSN SEC24A MYH4 STX11 SLC37A2 ABCA3 COL8A1 PPP1CA RAB40C RBM47 IER2 COL1A2 TMEM198 BRAF S100A9 SIRPB1 PLEKHA1
SORL1 INA BCL11B ACVR1B CFAP20DC TMEM121B SOWAHC S100P BICDL2 HILPDA MOSMO NOVA1 SULF2 TMEM86B TAS2R4 HIVEP2 HBA1 EFNB1 XBP1 CBLN1 BCL6B KCNH1 KCTD15 SEL1L3 TTC7A
MYADM GRIN2D ZSWIM4 PDCD6IP WSB1 HLA-B PLAGL1 NEFM CTDP1 FOSB ETHE1 LAMB3 OCIAD2 CSGALNACT2 USP36 ATP2B1 RIPK4 INHBB DPM2 B4GALNT1 PTGS2 TNFSF8 MANBAL INAVA PIGH
FRMD4A AKAP12 TBC1D12 SLC25A38 TUBA4A TTC39C NT5E AXL BAG3 PAPOLB TFB1M PFKP KATNA1 PPME1 GABRB3 CFAP410 QRICH1 RNASEH2A VASP LRRC37B FLNA SYT12 CNNM3 RPS6KA1 CHGB
SEMA4C H2AJ FOXA2 TRIB3 ARCN1 CHI3L1 CCDC88C TMSB4X CCDC177 CDO1 PTH1R SPESP1 DENND1A MYO18B CCDC106 RPL4 IL36RN ANO7 DGAT2L6 TAB2 FYRD1 SHH METRNL IRX4 POLRMT
STIM2 RASAL3 FNDC10 CCNK PPP1R3C SIPA1L3 PAIP2B TRIM25 RSPH3 FSCN2 WIPF2 TBC1D3I RNASE4 ZNF740 CXXC5 PER2 MYOD1 SFMBT2 GTF2H2 TREM1 H2AC4 APLP2 CREBRF IP6K1 LATS2
ST3GAL4 ATP2C2 PTPRE CHRM4 SPTY2D1 MOGAT1 ATXN7 KIF3B SPRED2 KCNC4 ARHGAP25 MAPK1IP1L KRT86 ITPR3 IGFBP3 FOXO1 HMGA2 VPS11 IL6 NR1D1 SMIM14 LGALS9C SELENOM CHPF GREM2
ERMARD ACTN1 TNXB SAGE1 CHST3 HINFP KDM2B SULT4A1 HTRA3 SDR16C5 ELAVL2 AOC2 OGA EIF1B TMEM26 SNAI1 HOXA13 GPR137B ISM2 JMJD6 SMOX ACSL5 ESPN GFPT2 SYNJ2
ZPR1 PTN PTPRN FBN1 SCAMP2 INSIG2 PFKFB3 R3HDM4 INHBA TREH ENDOG RRP12 SLC41A3 SKI MATN1 LARP4B CRTAC1 TIMP1 IL33R TOR4A MYH13 PTPRU CLDN18 SPSB3 PCSK1
ZNF202 TBX21 MAD2L2 TPD52 TMEM74B PIM3 ADGRE2 FANCC KRT8 PARP8 CDCP1 ABTB3 CMTM3 LGALS8 BSG SLC43A2 ADAMTS1 CITED2 CYP27B1 EHD2 SPOUT1 DACT2 PCDHB16 SLC33A1 GAK
SORCS3 DYRK1B WTAP GLB1L2 EEF2 CIZ1 SSTR2 LIMS1 STON2 SYN1 HOXD10 ZDHHC9 CDK5RAP2 ETF1 CCND2 ZBTB34 NEU4 PECAM1 TCIM BRK1 DDX41 BAIAP3 BTG1 ABHD17C SLC35E4
CRKL PPAN-P2RY11 SH3TC1 CDKN2B SPRY1 SCCPDH ATP8A2 COL22A1 ZDHHC6 GINM1 PDCD1 SYT5 S100A13 ENO2 DRAXIN PLIN2 AUH COL5A3 G0S2 CP IBA57 HECA BCL6 NELFB RCN3
TBP NLRP10 ANTXR1 RNF24 MDGA1 ADRA1D RAPH1 SERINC1 TEX14 PRDM1 CDC42EP2 TMEM255B MAP1LC3B JOSD1

Down-regulated or lower (473):
PKN1, CLEC5A, SYCP2, RCHY1, TAOK3, SLFN11, NIN, PLA2G12A, USP38, DEFB136, TP53, SIGMAR1, SCARB2, KIF3A, CPQ, PNKD, ZNF76, SAT2, CBX4, MARCKSL1, PYDC1, LRRC15, NADK, ZNF439, SPSB1,
ADCY9, GNAT3, AADAT, SLC39A12, S1PR5, FOXF2, NDUFA13, UVRAG, MGAT4A, SRRT, CPSF7, SMARCC2, PRKD3, ECM1, ALDH1B1, LPAR6, ATP5MC1, FOXL2NB, AMER1, GPC4, TRPV2, AP1AR, SESN3, HGSNAT, HGH1,
SNAI2, RAB1B, GAL3ST4, UNG, POLR3B, GALNT11, HNRNPD, HLCS, NOTCH2NLR, ADI1, ZNF512B, EIF1AY, MEX3A, NSD2, INTS10, C11orf24, OAT, IGF2BP3, KLRF1, CYB5R1, CHSY3, RAD54L, LRGUK, SLC47A1, DHCR7,
TEKTIP1, E2F3, TYW2, LRP8, NRM, HMBS, TMEM65, CADPS2, DUS1L, EPHA5, PAX9, UQCR10, SETD6, NAA11, B4GALNT4, GK, ORAI2, LAMB1, USP9Y, CD302, ZNF331, TRMT9B, CLPB, SHTN1, PTPN13,
SLC38A7, ITIH5, DCTD, CREBL2, CTNND1, SLC10A7, ANKRD54, ARHGAP18, PPM1F, NAA40, HDHD2, CLCN3, DNAH9, PRAG1, THTPA, CD33, PYCR3, OSBPL1A, JRK, NTPCR, ANKRD17, TIFA, DGAT2, ANGPT1, PBX2,
NBPF6, SAMD4A, DOK4, MFSD12, TIGD5, SMIM30, PEX6, ENDOD1, SPIDR, ENOPH1, GRHPR, CNPY4, TOMM40L, ATRX, TBKBP1, RABEP1, TRIM22, BMP2K, BIVM, DISC1, CRTAP, TIMM22, EGF, ELOVL6, TTPA,
MARK1, MEN1, LRP12, INPP4A, RAP1GDS1, DTNBP1, GSR, PCYT2, OTUB1, PROCR, HMCN1, NAP1L5, ABCA12, S100B, RGS19, MRS2, OR4C6, SNX10, PNPO, ST8SIA1, BAD, CD99L2, FBXO25, OXLD1, SHC3,
CABLES2, ZBED1, CNOT6L, GPS1, PCDHB16, ARHGEF39, TRIM2, SCMH1, CHMP6, FNIP2, JPT1, AZGP1, PRKG1, KDM5D, GOT2, ST6GALNAC3, EPHX2, EXT2, IGFBP7, SMOX, MTA2, SOAT1, SIL1, PAQR8, CERT1,
SLC25A10, RHOBTB1, PSMB4, CDC42EP5, PTPRJ, ASB9, NXPE3, SLC35B4, ACOT13, G3BP2, C4orf46, GPX3, NDUFV3, UXT, KCTD20, C8orf82, MYH10, TMLHE, PNMA2, TCHP, ADGRA3, SEMA3E, VPS28, CSF2RA, RPUSD1,
EDA2R, DUSP22, CDK4, OR56A3, PHTF1, LOC102723407, TNFSF12, COLGALT2, PPA2, PRKX, RFX5, CTSA, SCARB1, CFHR4, C1orf216, VPS72, ADAT1, SORCS1, ARHGEF6, MAGEC2, CUTA, TSPO, TMEM131L, METAP2, SRPK2,
TBC1D9, SUMO2, FPGT-TNNI3K, NINJ1, IQCE, C1orf122, C21orf58, FITM2, CLCC1, ATP9A, POMGNT1, PARD6G, PCDHGC3, JMJD4, ARMCX3, ZFP92, GTPBP6, DECR1, LANCL1, PCTP, OR52E5, SLC25A11, PRCP, TBC1D1, FAM89A,
AMPH, ASAP1, A1BG, AP3M2, KLHL8, TUBB, CKAP4, TIMELESS, PHB1, CRISPLD1, UBB, AKT1, TMEM192, COX18, STXBP5, BCHE, DOCK10, EXOSC4, FOXM1, CBX1, HSPB1, FLRT1, LSM7, ZHX1, GAGE13,
TIGD7, DEFB135, INTS9, CD99, QNG1, WDR77, UTY, MYH14, PRMT1, VCP, ATXN10, MAST2, COG2, BZW2, EPB41L3, RAB30, TIMM13, CIAPIN1, ADAP1, DIS3L, VCAM1, USP30, DSTYK, ZNF605, CPNE8,
MICB, PAG1, TRIM5, LIMA1, INSR, NME4, LMBR1, SCD5, OR4A16, NDUFB6, MTERF2, BLMH, ACACA, MLC1, PCDH20, GALNT5, SLC7A2, RSAD1, CYP2J2, ELAC2, PRSS12, PPFIBP2, PLP1, PSMG4, MMP15,
MATN2, CDRT15L2, ORAI1, WDR46, SMAD1, RBMXL1, MDM2, KCNE4, NRBP2, RBFA, ARHGAP42, PSRC1, CCNG1, GSDME, PARP1, GNS, GPAA1, SPATC1L, MANEAL, FLOT1, INPP4B, GALK1, GAGE12J, MMP17, CORIN,
KAT2B, METAP1, FDXR, EPHA3, USP48, STAT6, HELZ, ITPRIPL1, SGCD, PATJ, SLC37A3, ZMAT3, TMCO4, POGLUT3, EXOC2, SEC14L3, LRPAP1, GATB, STARD5, LMOD1, TMEM106C, FOXL2, GANAB, PYURF, TMEM120B,
FARS2, ANKRD50, PRKD1, SNRPA, KATNB1, DAPK1, LRP5, TXNDC5, GBP4, SMARCD1, PRMT2, HSPB8, GYPE, GIPC1, ISOC2, MFAP3L, ADH5, PALLD, SEPTIN8, HIBADH, CYP2U1, DCAF7, CBR4, F2R, PXDN,
NDUFB10, PIK3R3, NAXE, PEBP1, TAF11, CTPS1, CCNF, DDB1, ETV5, THEM4, SLC23A1, SLC22A17, FCHSD2, HSD17B4, ZSCAN26, LPAR1, TBC1D16, SAMD9L, PRKD2, UROD, AHCY, MAPK14, TMEM109, HADH, EXOC6B,
SEPTIN4, KDM1B, ZNF785, GSTA4, DGAT1, DCTN3, SDK2, PFN2, ANK2, SCRIB, MBTPS1, LDLR, TRPM8, DHDDS, PIGY, EPHB4, OCA2, TRIM38, DCXR, XRRA1, GABRA2, NDUFAF8, NBPF15

Study: GSE130956
